Organism: Homo sapiens
Source: Harmonizome dataset LINCS L1000 CMAP Signatures of Differentially Expressed Genes for Small Molecules
Set type: small molecule perturbation
Association: gene-small molecule associations by differential expression of gene following small molecule perturbation
Measurement: gene expression by L1000 assay

Increased expression (58):
- KLK3 (kallikrein related peptidase 3)
- MSLN (mesothelin)
- ZNF83 (zinc finger protein 83)
- VEGFA (vascular endothelial growth factor A)
- TGM2 (transglutaminase 2)
- TNFSF10 (TNF superfamily member 10)
- PLEKHM1 (pleckstrin homology and RUN domain containing M1)
- HBB (hemoglobin subunit beta)
- GPR37 (G protein-coupled receptor 37)
- IPO13 (importin 13)
- TMEM158 (transmembrane protein 158)
- NR1H2 (nuclear receptor subfamily 1 group H member 2)
- PPOX (protoporphyrinogen oxidase)
- AMIGO2 (adhesion molecule with Ig like domain 2)
- C3 (complement C3)
- ISG15 (ISG15 ubiquitin like modifier)
- STEAP1 (STEAP family member 1)
- GDF15 (growth differentiation factor 15)
- PEG3 (paternally expressed 3)
- PIK3CA (phosphatidylinositol-4,5-bisphosphate 3-kinase catalytic subunit alpha)
- PRKACB (protein kinase cAMP-activated catalytic subunit beta)
- APOC1 (apolipoprotein C1)
- MSMB (microseminoprotein beta)
- CHST1 (carbohydrate sulfotransferase 1)
- CDH1 (cadherin 1)
- HERC6 (HECT and RLD domain containing E3 ubiquitin protein ligase family member 6)
- RTN1 (reticulon 1)
- SPINT1 (serine peptidase inhibitor, Kunitz type 1)
- ISG20 (interferon stimulated exonuclease gene 20)
- EPCAM (epithelial cell adhesion molecule)
- NT5E (5'-nucleotidase ecto)
- PRUNE2 (prune homolog 2 with BCH domain)
- RNASE6 (ribonuclease A family member 6)
- S100A8 (S100 calcium binding protein A8)
- TRIM22 (tripartite motif containing 22)
- BID (BH3 interacting domain death agonist)
- TRD (T cell receptor delta locus)
- MAFF (MAF bZIP transcription factor F)
- AZGP1 (alpha-2-glycoprotein 1, zinc-binding)
- MX1 (MX dynamin like GTPase 1)
- CPE (carboxypeptidase E)
- COG7 (component of oligomeric golgi complex 7)
- PLA2G4A (phospholipase A2 group IVA)
- PDE4B (phosphodiesterase 4B)
- PLCB1 (phospholipase C beta 1)
- VLDLR (very low density lipoprotein receptor)
- CXCR4 (C-X-C motif chemokine receptor 4)
- FXYD3 (FXYD domain containing ion transport regulator 3)
- CA2 (carbonic anhydrase 2)
- KRT19 (keratin 19)
- DIPK1A (divergent protein kinase domain 1A)
- 1060P11.3
- RGCC (regulator of cell cycle)
- SERPINB9 (serpin family B member 9)
- RGS5 (regulator of G protein signaling 5)
- GRIA2 (glutamate ionotropic receptor AMPA type subunit 2)
- A2M (alpha-2-macroglobulin)
- TRIB3 (tribbles pseudokinase 3)

Decreased expression (36):
AMFR, CCNF, CDH2, CHIC2, CLTB, CLU, COL1A1, CRCT1, CTSC, CXCL14, CXCL8, DHRS2, DICER1, EGFR, EIF5A, HOXC6, IER3, IL6ST, JPT1, LAMP1, LAPTM4B, MOK, NFKBIA, PDLIM1, PDLIM2,
PRSS3, SFRP1, SLC26A2, SLC75A1, STOM, TENT5A, TGFBR2, TGFBR3, TRAK2, TYRP1, ZFP36L1

Gene set: BRD-K10065684_DANTHRON_HA1E_24.0_h_10.0_um
